AZD-1283
Homo sapiens, Enrichr library LINCS L1000 Chem Pert Consensus Sigs

Set type: genes differentially expressed after treatment with a drug or compound
Resource: https://maayanlab.cloud/sigcom-lincs/#/Download

Up-regulated or higher (241):
MAGEB2, SERPINB9, NOTCH2NLA, GOLGA8A, RAB25, ATP11B, PLOD2, SLC5A6, KLK10, NANOG, PUDP, ST6GALNAC2, OXA1L, PDE4B, TF, SNX7, UAP1L1, ADAMTS5, IFI6, TYRP1, NID2, POSTN, ABAT, ALB, MXRA7,
KLK11, AFP, CAPRIN2, MYOZ2, UBA1, PMEL, FAM117A, CASP10, YBX3, ARMCX6, ESRP1, GNAS, ADARB1, ATXN1, SLURP1, USP13, DLK1, ACTA1, DEFB1, MAP3K1, AHSG, CTSG, DDAH1, GLS, PDGFD,
ACTA2, PDP1, SPATS2L, RNF125, MB, FCGBP, RPS5, SPRR1B, RCAN1, EPB41L4B, COG2, ISYNA1, FAM110B, SLC16A6, PHC1, INAVA, ALDOA, PYCARD, GDPD3, ZIC1, JAM3, CST6, EDF1, EIF4A3, KLK5,
LYN, RPL10, PROM1, KLHL41, RRP12, IFITM3, TTN, NMU, IL17RB, DCT, IDH2, TCF4, CD200, FANCL, JMJD6, APOBEC3B, PEG10, TUBB4B, DIDO1, SH3BGR, MAPKAPK3, IGSF1, HMGB2, CASP2, RGCC,
TUFT1, CLIC3, RAB40B, MCM3AP, NASP, PTX3, ARHGDIB, COL21A1, TMEM131L, CRABP2, INPP5F, RFTN1, LGALS1, MAPK13, PFN2, PBX3, SLC2A3, ARMCX1, NT5C2, ST3GAL5, EPCAM, AHCY, ATP5PD, PRSS3, CCL20,
MCM5, CAPN3, GOLGA8H, SCYL3, ZNF589, LY6D, AKIRIN1, HOMER1, PRPF4, FN1, MYL1, MYBPC1, SERPINB2, APOA2, RPN2, PLEKHB1, STC2, TOR1A, DEPTOR, FAM193B, FOSL2, ENO1, KLK7, FLG, NUSAP1,
FST, UBE2G2, GPX7, OAT, ATP8B1, MYB, S100A7, GPRC5B, PRSS8, MAPK1, ZMYND8, MEF2C, VTCN1, ADGRA3, GALNT1, FAM234B, CRCT1, ISG15, ALOX5AP, BSPRY, HLF, ENO3, SSPN, COL1A2, F13A1,
ZNF160, FABP7, SMAD1, RPL36, ARFGAP1, PTPN22, RSRP1, MPO, NPIPA1, GGA1, FUCA1, B4GALT6, ENC1, TNNC2, TBCD, NLRP2, UBE2E3, COL9A3, CFAP298, POU5F1B, MCM6, VAMP2, NUP85, ARMCX2, TFAP2C,
RPL26, HAL, PLIN3, PEG3, CILP, GABRP, TARBP1, IFITM2, SIRT3, COPS7A, MSX1, HSD17B11, SPINK5, EIF3F, HOPX, ATP8A1, APOH, AK1, MYH10, CLEC11A, MCM4, NES, KRT1, MCM2, TPM2,
DRC9, THBS2, LRRC17, CRABP1, MLF1, EREG, STAR, DOCK10, DNMT3B, MAN1C1, KLF4, BLNK, RBM47, RTN2, COG7, KLF6

Down-regulated or lower (249):
S100P, GNA15, THSD7A, WTAP, FZD10, SORBS1, PPP3CA, AKR1C2, PPARG, LEF1, TBC1D9, SYBU, NPAS2, PID1, MED1, NLGN4X, TSPAN13, RDH11, AOX1, CEACAM5, SPON2, MT1M, BAG3, LXN, ITPRID2,
ASNS, PSMA2, GBP2, MMP10, PF4, PTGER4, SORD, RND3, HSD11B1, LTB, PNMA1, TMEM106B, AIM2, AKR1C1, CNPY2, CALCB, CD40, ALOX5, BTN3A3, FABP4, RETREG1, TOB1, C3, ZMPSTE24, UGT2B28,
PDE10A, NELL2, RTN1, IL33, ABCC4, GEM, SLC38A1, CFD, CYP1B1, ARNT2, OSBPL10, APOL1, KRT8, KLK3, F3, AGR2, PPM1A, PFKM, CST4, FABP1, DST, DDX3Y, ADH1C, NEFH, CCL4,
AKR1C3, IDO1, NUCKS1, HOXA10, MT1X, EPHB2, RARRES1, CSF2RB, ACKR3, WASF1, ADH1B, SLC6A8, PLPP1, CXCL9, C1QB, SLC39A8, ZBTB16, HMGCS1, HLA-DRA, ARG2, CYP3A5, PURA, CLEC2B, PLD3, KIF2A,
HSPA2, GREM1, TFPI2, CLIC5, NPL, HSPB8, TAP1, MMD, PLA2G2A, NTS, L1CAM, CPS1, CCL19, AQP3, CSTF2T, SERPING1, CFB, GBP1, G0S2, PCDH9, DHCR24, BASP1, C1R, ZW10, ID1,
NNMT, PAGE4, MED13, CEACAM6, CHIT1, CHRDL1, ROBO1, MME, CXCL13, IRS2, SLC14A1, ALDOC, SCD, IL7R, FADS1, CRISPLD2, KLK2, ORMDL2, FADS3, CD46, PIH1D1, ERBB2, SLC26A2, KDM5D, DYNLT3,
RNF14, FZD6, TMEM158, TSPAN8, MMP1, CDIPT, HMGCS2, DNAJA3, DNAJC12, HBB, SLC22A5, NAT1, PSAT1, ADIRF, TSC22D1, CLU, ALCAM, PLEKHF2, SLC30A1, FPR1, FCGR2A, STK17A, IL15, RBM34, TFB2M,
SMAD2, CYB5A, TMEM100, CAMSAP2, ABHD6, ZNF532, TRIM22, FOXA1, GPX2, TNC, DHRS7, E2F2, ZFP36L1, TXNDC9, ACKR1, PFDN4, RARRES2, SLCO1B3, FADD, FEM1B, PSAP, ADGRG2, PCK1, CIAPIN1, UCP2,
CCDC47, ATMIN, CLGN, KRT13, ZBTB20, ADO, CST2, EAPP, AQP1, TFPI, EIF1AY, LAMA3, CHGB, MSLN, CST1, IGFBP4, IFRD2, ALDH3A1, DNAJB9, EPHA3, IGF1, GNG11, ALOX15B, MSMB, TCIM,
ITGA3, CXCL14, DKK4, NPY1R, AXL, NKX3-1, C2CD2, ANOS1, RPS4Y1, GRIA2, AHNAK2, HTATIP2, SULT1C2, SLC6A15, LEPROT, CNIH4, TBX2, TGM2, FXYD3, SPRY2, C7, PPL, MMP12, TFF1
